CRCGN017_MCF10A.TP53.M_24H:P21
Homo sapiens, Harmonizome dataset Carcinogenome Chemical Perturbation Carcinogenicity Signatures

n-(2-bromo-2-ethylbutanoyl)urea 11.02 um perturbation at 24 h in MCF10A.TP53.M (Carcinogenome)

Set type: small molecule perturbation
Association: gene-small molecule perturbation associations by differential expression of gene following small molecule perturbation
Measurement: gene expression by L1000 assay

Increased expression (881):
PPP1R13B, GSTM2, C1QA, ACAA1, IKBKE, FBXL12, TNFSF18, MPPED2, CHN1, TBC1D31, MKNK1, BRIX1, TNFRSF9, TXNL4B, CLCA4, GSTM4, PTPRJ, SLC1A3, NIT1, STAP1, CHI3L1, A2M, GZMA, HBA1, MAP3K14,
WDR70, GASK1B, CD8B, MMP2, DNMT3A, C1QB, LAIR2, KLRC4, RGCC, RBP4, TRAPPC13, ZNF480, PADI3, ZNF37A, NIPBL, GCG, GNAT3, SNX11, DEPDC5, MSTN, SLC30A10, ANKRD40CL, CD69, CDH12, SSX1,
HPGDS, HLA-DMA, PDCD1LG2, ZKSCAN8, ABCA6, MTSS2, LRRC40, MARK3, IL11RA, CCL7, MMAB, EZH2, STYK1, ZNF571, CASP5, ADH7, XCL1, ANKFY1, PPP4R3A, VAV2, FLT4, DENND4A, LAG3, CSF1, FOXN2,
SRC, VPS45, RYR2, ZNF460, SFTPB, P2RY10, VGLL3, LAP3, AQP8, AP4E1, ZNF559-ZNF177, GBP1, DEPTOR, CXCL11, ABCD2, TRPC6, BCL2L11, TAS2R10, CP, HPSE2, IL21R, RGS18, GUCA2B, KLRC3, TMEM259,
KHDC1L, HOXB2, PLA2R1, TLL1, GZMH, HS3ST3B1, CYP7A1, SLAMF8, MTAP, CHRNA1, CPA4, MS4A2, SPRYD7, EYA3, IL13RA1, GABRE, CRTAM, HPGD, INSL5, TNIP3, ROGDI, SPRING1, TNFRSF10D, NOX3, PYY,
NAA11, CXCL9, CTLA4, KCNK5, VPS50, CLEC1A, ZNF277, CA4, DCAF13, GNLY, CHST1, ATP8B3, FGF7, KERA, TRAF1, VHL, PACC1, PSG5, RFTN1, TFDP3, CINP, ADAMTS20, SETMAR, LRRC37A3, PARP11,
WIF1, CX3CL1, ZNF407, CDKN2B, TFEC, ZNF224, ANGPT4, FAM3C, LGSN, POU1F1, GPR88, PEX2, CPQ, ALOX12, KCNMB4, FAM135A, CALCRL, C4BPA, FOXB1, HSPG2, CCL8, POU3F4, SOX11, ADPRM, TENT4A,
LINC02854, RBM38, VSIG4, PCDHB12, NKX2-5, SSX4B, PLEKHG6, CST7, KITLG, PCK1, EXTL2, TGFB3, SNTB1, OPRPN, ZNF155, NUCB1, WDR33, PAQR5, GUCA2A, TRPC5, TIE1, ZNF225, DOCK10, U2AF2, GH1,
IL7, LGALS8, TMEM14A, SLFN12, ALOX5AP, CSAD, RAD21L1, PHF13, EPHX2, RINT1, TXK, GLYR1, F2RL2, MYBPH, ZNF223, ALDH3A2, SPRED2, SLC25A30, CD84, LATS1, LNPEP, CYP7B1, HOXA2, ABCB6, LAMA4,
PLA2G2F, SAMSN1, CDC37, PSMD10, PTTG2, DAAM2, MAIP1, PEA15, DENND2B, ROS1, ACOXL, HESX1, ARHGEF11, EFEMP1, ADAMDEC1, CDH8, MEST, DNMT3L, PDE1C, UGT1A8, RCAN3, CASP7, GPALPP1, GRB7, MBTPS1,
PEX14, GPR85, CPLANE1, KCTD20, ZNF696, KLRD1, ZNF280D, DUSP14, KLRC4-KLRK1, LGI2, SIGLEC1, QSER1, AQP5, FOXE1, RBFOX2, GP5, DNAJC24, MDM4, PRR14L, BCL9, SLCO2B1, IGSF6, CNTN5, EMCN, IPO8,
EPAS1, TSHB, CD48, MTSS1, TEP1, PPARA, NXT2, MKRN3, TRANK1, GHRH, ST6GAL1, IDO1, DOCK4, ZNF273, RHEB, IFNW1, AGBL3, PRH1-TAS2R14, NANOS2, WNT7B, MAP3K7, PAX9, IL12B, BET1L, PTPN7,
IKZF3, GPHRA, MCPH1, EPB41L4A, MAFK, PTK7, IFNA16, RARG, WDR41, TPH1, KLHL2, GH2, LOC102723996, ADTRP, SLAMF7, EDN3, TEX12, LMTK2, CD8A, CCDC82, KCNJ2, ADCY10, YTHDC2, AUH, SCARF1,
SLC34A2, MCF2L2, NCR3, IKZF2, B3GALT2, CLIC2, KLRC1, CD2, KNL1, TREML2, DTWD1, AKT2, TRIM31, AUTS2, IL26, MYH3, COL8A1, KLRF1, FRMPD4, CFAP44, MTRF1L, ITGB1BP2, SRD5A3, PRUNE1, RRAS2,
GPR18, ETHE1, TRPM6, IL17F, GTPBP10, DPYD, ZNF585B, ZNF80, UBE2J1, MGAT4A, SIGLEC9, TEX15, PSG3, CLUL1, RASGRF1, GJA5, COL3A1, FPR3, IL15, PRIM2, ARMCX4, CA3, USP18, PPP5C, CATSPERB,
TAPT1, IFNA2, PIBF1, H2BC17, LBX1, LOC100996709, APBB3, MGAT4C, ZNF674, ATG5, DRD5, SAMD9, IFNA8, GIMAP4, ARL14, NKX6-1, FMO5, FLT1, KMT2D, CSRNP3, MTHFSD, ING4, CHRNA10, PLEKHG5, NDUFAF7,
LOC100996750, TNFSF14, SEC22A, GRK5, HSD17B6, CFAP43, CYBRD1, WNT3, IL18R1, TBCCD1, NFIL3, NID1, CCDC144A, PDE6C, GPR32, MEP1A, AKR1A1, PRKG1, FMOD, PCYT1A, CNPY3-GNMT, PLA2G4A, DGCR2, HBP1, IMPG2,
H2BC14, IL2, MAGEL2, RLN1, SFTPD, PRSS53, TUBAL3, NR2F1, KCNJ13, CSHL1, ZNF780B, MAGEC2, PSG2, RAG2, CDH5, DERL1, CEACAM7, XIAP, TBR1, CD226, TNFSF10, PRDM13, AKR1C4, PPIAL4H, MELTF,
MEOX2, GNRHR, POU2F3, ZXDB, TREM2, IRAG2, PTPRF, MSH4, LIN9, KRT13, CCNK, SLC52A1, ZKSCAN7, SSTR5, MTMR7, LIMK2, NR5A2, PHF20L1, AKAP9, ANO2, FAM13C, SOX14, FUT9, KLHDC8A, RPE65,
DLC1, HS6ST1, FAM90A1, TAF2, PCDHGA8, RAPGEF1, GOLGA6B, MTMR12, RAB20, CSF1R, ZNF214, ATP11B, CARD9, SCAI, SPINK5, KSR1, ORM2, IFNA1, MYBPC1, LGALS14, CEP72, MYO3A, IL36A, PSG6, RBBP9,
MLNR, OR2J2, NR4A3, TESK1, ST6GALNAC5, ITGA1, THPO, OR3A2, IFIH1, MPC2, EBI3, CEP135, CCL4, TTC22, HCLS1, CD40, BACH2, ANP32D, RAB40A, IFNA5, TNS3, KATNBL1, SLC8A1, C8A, CD70,
CFAP68, NPL, PRKCE, PPARGC1B, PTGER4, RFX4, PRKG2, TRAT1, NTF3, CNTLN, SPICE1, HLX, CD80, NPY4R2, TLE4, CABP5, EFNA2, DUSP2, TSPAN2, GCNT4, OBSCN, CMA1, CXCR6, MSRA, METTL16,
IRF2, MMP13, ZNF157, CRYZL1, NHERF2, ARHGAP35, KRTAP9-9, TAF13, RBM41, MEX3D, ZNF701, IFT140, CNPY3, UBA5, MAP3K13, GSDMB, OR2F2, ZBTB33, LOC128966601, IL2RB, IMPG1, FSTL4, LILRA6, PDE12, CHAD,
MS4A12, VEGFA, PHF3, USH2A, POT1, CBX1, TRAPPC6A, CCT8L2, TNK1, TSPAN32, ANKRD40, DUSP21, TJAP1, SDC2, SIX2, TBX10, IGFBP2, SENP7, PTPRM, CYP2A13, PURG, CYP2C19, LRIT1, ARHGEF38, HCRT,
COL4A4, ETV3, TMEM267, KIR3DL1, KRTAP2-3, PCDHB8, IL9, SACK1E, ZFY, NXN, GCM2, CXCL13, MAP3K2, MSR1, PAPOLB, COQ8B, NNMT, GAGE1, N4BP3, ELOA2, ADRB1, CYP46A1, CD160, EMX2, TSPO2,
SCGB1A1, RNF19A, ZNF440, ASCL2, TAS2R13, ZMYM6, TEF, EMC2, CPED1, DAND5, OR2J3, GPC5, AMELX, HHLA2, GHRHR, WASHC5, IL15RA, FBXW10B, RIMBP2, GLRA3, MYO15A, ANOS1, CYP4A11, NAALADL1, UNC13A,
ACADL, SPARCL1, GSC2, RASSF8, ZNF180, C4BPB, GSTA1, MUC5B, ZNF749, MMP10, SNCAIP, PCDHGA11, IL32, TIPRL, CCL11, GNG13, CYP19A1, ILF2, BMP4, GCLC, PIK3CA, LRTM1, ZFP37, ZNF81, POP5,
RDH8, ZMYM5, HCN4, CDADC1, GIMAP5, PLCG2, MRC1, PLEKHS1, KIF24, PCDHGC3, SLC2A5, TRMT11, GLP2R, LAMB4, PLCB1, NKX3-2, RFX3, SCAF4, SIDT1, CPSF4, NRP2, HNF1A, DENND2D, NF1, KLRG1,
S100B, CPAMD8, CCL2, KDR, DCAF17, TGM3, EXOC6B, PREX2, CEACAM1, PAX4, GNGT2, TM6SF1, GNGT1, LOC124907012, EN1, AFAP1, ADAM18, TLR3, EMID1, NPVF, NUP88, SNAI1, GABRA1, THRB, HSD3B2,
NIPSNAP3B, SEMA3D, CHRNB3, CDH18, RNF122, EFR3B, HTR1E, MS4A4A, SUSD4, HAPLN1, ADORA2B, KLF8, ADCYAP1R1, ADAMTS6, RFPL1, DEDD, ZCCHC10, ZNF780A, ASB4, NACA2, OSMR, GPR22, PRPS1L1, LRCH3, SLC29A3,
ACADM, AQP4, AVPR1A, GLT8D2, GC, CSH2, ADAMTS3, TCP10L, MPDU1, TSPAN9, SULT2A1, KRTAP1-3, TNFSF15, CA7, PBXIP1, FASLG, LGALS12, RYR3, OTULINL, UGT1A10, ADRA1A, INVS, MAGIX, CFHR3, SLC6A7,
PITPNM3, SCN8A, VAMP5, EPB41L5, GPR37, HOXD1, MYH13, STX11, HES2, IFNAR1, NFE2L3, PCDH12, ZNG1A, COPA, HNF4G, CMC4, PI15, LIFR, BMP15, PSD4, LUZP4, TLR8, ZHX2, BMP10, STAT2,
ONECUT2, MAGEC3, HPR, CD200R1, ADPRH, ARFRP1, ZNF154, KLHL22, BARX1, ZNF136, PTPN14, STAT4, CAMKMT, TAS2R3, ZNF394, CBX8, CASS4, ZNF235, ENTREP1, TBX5, PPEF2, NFATC4, LRRTM2, ZNF221, SKAP1,
TF, CNGA3, ETV2, AANAT, GYPC, HCRTR1, TAS2R16, OR2W1, TNFRSF21, ANKRD36C, GJA9, ZNF132, ADGRL1, DKK2, ZNF549, HSPB3, CDHR5, SERPINF2, CD163, NFX1, SPO11, TRPV6, FXYD3, GTF2A2, TAF4B,
PMCH, SLC18A1, ZNF280A, VN1R1, ZNF22, ZNF518A, SORCS3, ZNF141, MYEF2, PDE6H, ZNF107, ADH1B, FKRP, SYF2, CD247, TGFBR2, CARD14, TRIL, WDR7, PRR15L, ANKS1B, OR2B2, GET1, FCGR3B, MANEA,
ANKRD46, GPR65, CNTRL, H1-5, HOPX, SIGLEC7

Decreased expression (147):
- TM9SF2 (transmembrane 9 superfamily member 2)
- TM9SF3 (transmembrane 9 superfamily member 3)
- STXBP2 (syntaxin binding protein 2)
- BASP1 (brain abundant membrane attached signal protein 1)
- IARS2 (isoleucyl-tRNA synthetase 2, mitochondrial)
- RPN1 (ribophorin I)
- NUP85 (nucleoporin 85)
- GDF15 (growth differentiation factor 15)
- SCYL3 (SCY1 like pseudokinase 3)
- ATP6V0B (ATPase H+ transporting V0 subunit b)
- SLC35F2 (solute carrier family 35 member F2)
- XPNPEP1 (X-prolyl aminopeptidase 1)
- NUP93 (nucleoporin 93)
- ATIC (5-aminoimidazole-4-carboxamide ribonucleotide formyltransferase/IMP cyclohydrolase)
- SLC7A5 (solute carrier family 7 member 5)
- DDX42 (DEAD-box helicase 42)
- CCDC86 (coiled-coil domain containing 86)
- THAP11 (THAP domain containing 11)
- TOMM34 (translocase of outer mitochondrial membrane 34)
- CLTB (clathrin light chain B)
- VAT1 (vesicle amine transport 1)
- CDK4 (cyclin dependent kinase 4)
- PPCS (phosphopantothenoylcysteine synthetase)
- UBE2C (ubiquitin conjugating enzyme E2 C)
- RAB11FIP5 (RAB11 family interacting protein 5)
- EXOSC4 (exosome component 4)
- MRPL58 (mitochondrial ribosomal protein L58)
- SQOR (sulfide quinone oxidoreductase)
- MSN (moesin)
- CSNK1A1 (casein kinase 1 alpha 1)
- DHCR7 (7-dehydrocholesterol reductase)
- MAPKAPK3 (MAPK activated protein kinase 3)
- UBQLN2 (ubiquilin 2)
- IGF2BP2 (insulin like growth factor 2 mRNA binding protein 2)
- GMPS (guanosine monophosphate synthase)
- LRPAP1 (LDL receptor related protein associated protein 1)
- RAI1 (retinoic acid induced 1)
- KCTD2 (potassium channel tetramerization domain containing 2)
- TXLNA (taxilin alpha)
- CAB39 (calcium binding protein 39)
- UBE3C (ubiquitin protein ligase E3C)
- EFL1 (elongation factor like GTPase 1)
- HIF1A (hypoxia inducible factor 1 subunit alpha)
- SAP30BP (SAP30 binding protein)
- STT3A (STT3 oligosaccharyltransferase complex catalytic subunit A)
- ILK (integrin linked kinase)
- LOC112694756 (uncharaterized LOC112694756)
- SCAMP2 (secretory carrier membrane protein 2)
- NGRN (neugrin, neurite outgrowth associated)
- JPT1 (Jupiter microtubule associated homolog 1)
- CLPB (ClpB family mitochondrial disaggregase)
- NUTF2 (nuclear transport factor 2)
- STUB1 (STIP1 homology and U-box containing protein 1)
- PPP1R14B (protein phosphatase 1 regulatory inhibitor subunit 14B)
- GNG5 (G protein subunit gamma 5)
- CRTAP (cartilage associated protein)
- DTD1 (D-aminoacyl-tRNA deacylase 1)
- PABPC4 (poly(A) binding protein cytoplasmic 4)
- VIM (vimentin)
- GLB1 (galactosidase beta 1)
- S100A11 (S100 calcium binding protein A11)
- SRRD (SRR1 domain containing)
- ATP5PD (ATP synthase peripheral stalk subunit d)
- DYNLRB1 (dynein light chain roadblock-type 1)
- LARP1 (La ribonucleoprotein 1, translational regulator)
- FAM111A (FAM111 trypsin like peptidase A)
- BCAS3 (BCAS3 microtubule associated cell migration factor)
- GARS1 (glycyl-tRNA synthetase 1)
- TECR (trans-2,3-enoyl-CoA reductase)
- IGFBP6 (insulin like growth factor binding protein 6)
- CTPS1 (CTP synthase 1)
- ZNF217 (zinc finger protein 217)
- APRT (adenine phosphoribosyltransferase)
- AIMP2 (aminoacyl tRNA synthetase complex interacting multifunctional protein 2)
- CAP1 (cyclase associated actin cytoskeleton regulatory protein 1)
- TSPYL1 (TSPY like 1)
- CDR2L (cerebellar degeneration related protein 2 like)
- FAM222B (family with sequence similarity 222 member B)
- RTN3 (reticulon 3)
- GPR143 (G protein-coupled receptor 143)
- MRPL23 (mitochondrial ribosomal protein L23)
- ZC3H4 (zinc finger CCCH-type containing 4)
- TRIP12 (thyroid hormone receptor interactor 12)
- ATRAID (all-trans retinoic acid induced differentiation factor)
- ATP1B3 (ATPase Na+/K+ transporting subunit beta 3)
- MAFG (MAF bZIP transcription factor G)
- BAG3 (BAG cochaperone 3)
- YBX1 (Y-box binding protein 1)
- GRB2 (growth factor receptor bound protein 2)
- CCT6B (chaperonin containing TCP1 subunit 6B)
- SLC19A2 (solute carrier family 19 member 2)
- TUFM (Tu translation elongation factor, mitochondrial)
- PSME1 (proteasome activator subunit 1)
- GATAD2A (GATA zinc finger domain containing 2A)
- CTDSP1 (CTD small phosphatase 1)
- IRX5 (iroquois homeobox 5)
- PF4 (platelet factor 4)
- ERGIC2 (ERGIC and golgi 2)
- GFUS (GDP-L-fucose synthase)
- EIF3B (eukaryotic translation initiation factor 3 subunit B)
- UTP11 (UTP11 small subunit processome component)
- ADAMTS1 (ADAM metallopeptidase with thrombospondin type 1 motif 1)
- ZDHHC14 (zDHHC palmitoyltransferase 14)
- PGLS (6-phosphogluconolactonase)
- YWHAB (tyrosine 3-monooxygenase/tryptophan 5-monooxygenase activation protein beta)
- NDUFS8 (NADH:ubiquinone oxidoreductase core subunit S8)
- MXRA8 (matrix remodeling associated 8)
- REPS2 (RALBP1 associated Eps domain containing 2)
- CDC20 (cell division cycle 20)
- FKBP3 (FKBP prolyl isomerase 3)
- R3HDM2 (R3H domain containing 2)
- HEXB (hexosaminidase subunit beta)
- ARL6IP1 (ARL6 interacting reticulophagy regulator 1)
- PSMG1 (proteasome assembly chaperone 1)
- ATP6V1G1 (ATPase H+ transporting V1 subunit G1)
- LXN (latexin)
- NRDC (nardilysin convertase)
- PRAF2 (PRA1 domain family member 2)
- MAN2B2 (mannosidase alpha class 2B member 2)
- HDLBP (high density lipoprotein binding protein)
- KDSR (3-ketodihydrosphingosine reductase)
- VCAN (versican)
- DOLK (dolichol kinase)
- CCND3 (cyclin D3)
- DDIT4 (DNA damage inducible transcript 4)
- BSCL2 (BSCL2 lipid droplet biogenesis associated, seipin)
- PRRC2A (proline rich coiled-coil 2A)
- TATDN2 (TatD DNase domain containing 2)
- NDUFS5 (NADH:ubiquinone oxidoreductase subunit S5)
- GPSM2 (G protein signaling modulator 2)
- COQ6 (coenzyme Q6, monooxygenase)
- SORBS3 (sorbin and SH3 domain containing 3)
- SAC3D1 (SAC3 domain containing 1)
- PITPNM1 (phosphatidylinositol transfer protein membrane associated 1)
- GLOD4 (glyoxalase domain containing 4)
- KIF2C (kinesin family member 2C)
- SHOC2 (SHOC2 leucine rich repeat scaffold protein)
- GSK3B (glycogen synthase kinase 3 beta)
- SOAT1 (sterol O-acyltransferase 1)
- GRN (granulin precursor)
- SLC39A6 (solute carrier family 39 member 6)
- PRPS2 (phosphoribosyl pyrophosphate synthetase 2)
- KIF3C (kinesin family member 3C)
- HHAT (hedgehog acyltransferase)
- PHKG2 (phosphorylase kinase catalytic subunit gamma 2)
- AKAP11 (A-kinase anchoring protein 11)
- MRPS7 (mitochondrial ribosomal protein S7)
